Organism: Homo sapiens
Source: Harmonizome dataset Carcinogenome Chemical Perturbation Carcinogenicity Signatures
Set type: small molecule perturbation
Association: gene-small molecule perturbation associations by differential expression of gene following small molecule perturbation
Measurement: gene expression by L1000 assay

Increased expression (118):
- HLA-DMA (major histocompatibility complex, class II, DM alpha)
- PPARG (peroxisome proliferator activated receptor gamma)
- SMIM40 (small integral membrane protein 40)
- SSBP2 (single stranded DNA binding protein 2)
- TBPL1 (TATA-box binding protein like 1)
- ADAT1 (adenosine deaminase tRNA specific 1)
- CCNF (cyclin F)
- LPAR2 (lysophosphatidic acid receptor 2)
- EPHA3 (EPH receptor A3)
- APBB2 (amyloid beta precursor protein binding family B member 2)
- UBE2L6 (ubiquitin conjugating enzyme E2 L6)
- GRWD1 (glutamate rich WD repeat containing 1)
- HERC6 (HECT and RLD domain containing E3 ubiquitin protein ligase family member 6)
- MMAB (metabolism of cobalamin associated B)
- PRKX (protein kinase cAMP-dependent X-linked catalytic subunit)
- BAMBI (BMP and activin membrane bound inhibitor)
- ECD (ecdysoneless cell cycle regulator)
- EDIL3 (EGF like and discoidin domains 3)
- GNA15 (G protein subunit alpha 15)
- CREB1 (cAMP responsive element binding protein 1)
- MANSC1 (MANSC domain containing 1)
- RPS6KA1 (ribosomal protein S6 kinase A1)
- CRTAP (cartilage associated protein)
- ADAMTS1 (ADAM metallopeptidase with thrombospondin type 1 motif 1)
- KAT2B (lysine acetyltransferase 2B)
- ACKR1 (atypical chemokine receptor 1 (Duffy blood group))
- SOD3 (superoxide dismutase 3)
- PTK2 (protein tyrosine kinase 2)
- AGBL5 (AGBL carboxypeptidase 5)
- PCSK1 (proprotein convertase subtilisin/kexin type 1)
- ZAP70 (zeta chain of T cell receptor associated protein kinase 70)
- PLAC1 (placenta associated 1)
- RPP40 (ribonuclease P/MRP subunit p40)
- BIRC2 (baculoviral IAP repeat containing 2)
- RABGAP1L (RAB GTPase activating protein 1 like)
- CTSE (cathepsin E)
- PIP5K1B (phosphatidylinositol-4-phosphate 5-kinase type 1 beta)
- CAMK1D (calcium/calmodulin dependent protein kinase ID)
- CARTPT (CART prepropeptide)
- SOX5 (SRY-box transcription factor 5)
- ST8SIA1 (ST8 alpha-N-acetyl-neuraminide alpha-2,8-sialyltransferase 1)
- RIT2 (Ras like without CAAX 2)
- LCK (LCK proto-oncogene, Src family tyrosine kinase)
- TBC1D19 (TBC1 domain family member 19)
- SEMA6D (semaphorin 6D)
- AMZ2 (archaelysin family metallopeptidase 2)
- CXCR2 (C-X-C motif chemokine receptor 2)
- PLPP1 (phospholipid phosphatase 1)
- KCND2 (potassium voltage-gated channel subfamily D member 2)
- HSD17B2 (hydroxysteroid 17-beta dehydrogenase 2)
- PCOLCE2 (procollagen C-endopeptidase enhancer 2)
- HSPA1A (heat shock protein family A (Hsp70) member 1A)
- NSG2 (neuronal vesicle trafficking associated 2)
- CD247 (CD247 molecule)
- RGS4 (regulator of G protein signaling 4)
- NAP1L3 (nucleosome assembly protein 1 like 3)
- TMX2 (thioredoxin related transmembrane protein 2)
- HAPLN1 (hyaluronan and proteoglycan link protein 1)
- IPO13 (importin 13)
- CYFIP2 (cytoplasmic FMR1 interacting protein 2)
- CMTR1 (cap methyltransferase 1)
- PLA2G2A (phospholipase A2 group IIA)
- PIGK (phosphatidylinositol glycan anchor biosynthesis class K)
- DDX25 (DEAD-box helicase 25)
- ADCYAP1 (adenylate cyclase activating polypeptide 1)
- OGN (osteoglycin)
- TGFBR1 (transforming growth factor beta receptor 1)
- CEP63 (centrosomal protein 63)
- GARS1 (glycyl-tRNA synthetase 1)
- SCRG1 (stimulator of chondrogenesis 1)
- BICRAL (BICRA like chromatin remodeling complex associated protein)
- CEBPZ (CCAAT enhancer binding protein zeta)
- SLC14A1 (solute carrier family 14 member 1 (Kidd blood group))
- SPAG16 (sperm associated antigen 16)
- COL9A1 (collagen type IX alpha 1 chain)
- PVRIG (PVR related immunoglobulin domain containing)
- TRMT2B (tRNA methyltransferase 2B)
- QSOX1 (quiescin sulfhydryl oxidase 1)
- PTPRD (protein tyrosine phosphatase receptor type D)
- SCN1A (sodium voltage-gated channel alpha subunit 1)
- PLCB4 (phospholipase C beta 4)
- CCDC47 (coiled-coil domain containing 47)
- RAB23 (RAB23, member RAS oncogene family)
- MTMR4 (myotubularin related protein 4)
- RPS6KA6 (ribosomal protein S6 kinase A6)
- STAU2 (staufen double-stranded RNA binding protein 2)
- DUOX2 (dual oxidase 2)
- ITGBL1 (integrin subunit beta like 1)
- CAPRIN2 (caprin family member 2)
- ANK2 (ankyrin 2)
- INSM1 (INSM transcriptional repressor 1)
- KIR3DL1 (killer cell immunoglobulin like receptor, three Ig domains and long cytoplasmic tail 1)
- CCDC85B (coiled-coil domain containing 85B)
- PCDHGC3 (protocadherin gamma subfamily C, 3)
- DYNC1I1 (dynein cytoplasmic 1 intermediate chain 1)
- ST18 (ST18 C2H2C-type zinc finger transcription factor)
- EEF1E1 (eukaryotic translation elongation factor 1 epsilon 1)
- NCALD (neurocalcin delta)
- C1R (complement C1r)
- TRMT61B (tRNA methyltransferase 61B)
- CD96 (CD96 molecule)
- LPXN (leupaxin)
- THBS4 (thrombospondin 4)
- MCM3 (minichromosome maintenance complex component 3)
- GNA13 (G protein subunit alpha 13)
- PRUNE2 (prune homolog 2 with BCH domain)
- ZNF440 (zinc finger protein 440)
- GDAP1 (ganglioside induced differentiation associated protein 1)
- SCN3A (sodium voltage-gated channel alpha subunit 3)
- F2RL2 (coagulation factor II thrombin receptor like 2)
- PSME3 (proteasome activator subunit 3)
- THOC7 (THO complex subunit 7)
- SYT13 (synaptotagmin 13)
- SERPINI1 (serpin family I member 1)
- SEL1L3 (SEL1L family member 3)
- GNAT3 (G protein subunit alpha transducin 3)
- CRIPTO3 (cripto, EGF-CFC family member 3)
- TRIM23 (tripartite motif containing 23)

Decreased expression (122):
THAP11 HERPUD1 SLC35F2 OXA1L CASP7 FBXL12 WASHC4 CRK ST6GALNAC2 GLOD4 NRIP1 SETD1B APOE TCEAL4 SEMA6C NBPF10 CIC GPR27 CLNS1A ERBB2 EMC6 TMED1 ZC3H4 MGA MAFB
DHRS4 INO80D PKD2L1 CHSY1 APH1A SLC17A9 ABITRAM FES PRPF8 ECE1 ZNF516 BMP4 CDH22 MED9 LINS1 FADD ERO1A ECHDC3 POLDIP2 TSC1 CRY2 DPY19L4 HMGCL CCDC85C FOXC1
ALKBH1 SLC19A2 HOXA5 TMOD3 STRA6 PRPF3 ENOX2 STIL ATXN2 ZNF629 SPAG7 PLCG2 ANKRD46 MSX1 CNRIP1 CACNA1S SETD3 SAA4 MRM3 HMGB3 FBRS GTPBP6 SPTBN2 RAB3IL1 CACNG1
ASB13 WFDC2 PCBP1 DDN TMEM11 SREBF1 PUM1 RPIA TNFSF10 EIF4EBP3 GLRX5 KCNC3 PER1 CYP21A2 ZNF79 DHRS7B ZDHHC6 NBPF19 SAMD14 A4GALT ENTREP1 GLI3 SHARPIN ZNF189 FXR2
RPS9 ATF5 FANCC ABRAXAS2 BORCS6 NAA35 CNGB3 SLC2A10 ATF4 PTCH2 STARD8 LIN7A ST20-MTHFS NECAP2 ADGRE1 F7 ATP8B4 SLC13A2 VWA8 MERTK CHST15 MICA

Gene list: CRCGN008_HEPG2_24H:E10
tin (ii) chloride 4.95 um perturbation at 24 h in HEPG2 (Carcinogenome)
